Set: BRD-K58214070_N-{3-[(2-Chloro-acetyl)-(4-nitro-phenyl)-amino]-propyl}-2,2,2-trifluoro-acetamide_PC3_6.0_h_10.0_um
Species: Homo sapiens
Database: Harmonizome dataset LINCS L1000 CMAP Signatures of Differentially Expressed Genes for Small Molecules
Set type: small molecule perturbation
Association: gene-small molecule associations by differential expression of gene following small molecule perturbation
Measurement: gene expression by L1000 assay

Increased expression (57):
FGL2 WT1 DNAJB9 RANBP2 NDRG1 HBB AKR1C2 PLA2G2A ID4 SQSTM1 FOLR1 KCNK1 BTG2 PTGS2 KLF5 HMOX1 CXCL8 WASL SELENBP1 FTH1 CTSK VEGFA ZNF331 RAD21 NQO1
ATP1B1 1060P11.3 HSPA6 EPHX1 CA12 AKR1C1 DDIT4 NR4A1 PLOD2 CD55 GLUL HSPA1A HSP90B1 CDKN1A NPC1 CADM1 SIK1 CXCL2 PALLD DCN SULF1 IL6 DNAJB1 IER5 NR4A3
NR4A2 TMEM176B DAB2 HSPH1 TXNRD1 RPS4Y1 DSP

Decreased expression (23):
- GPC3 (glypican 3)
- UBE2E3 (ubiquitin conjugating enzyme E2 E3)
- KIF20A (kinesin family member 20A)
- PODXL (podocalyxin like)
- CPS1 (carbamoyl-phosphate synthase 1)
- PPARG (peroxisome proliferator activated receptor gamma)
- CIAPIN1 (cytokine induced apoptosis inhibitor 1)
- CTSH (cathepsin H)
- SFRP1 (secreted frizzled related protein 1)
- ARL6IP5 (ARF like GTPase 6 interacting protein 5)
- NTS (neurotensin)
- NREP (neuronal regeneration related protein)
- TYRP1 (tyrosinase related protein 1)
- PLK1 (polo like kinase 1)
- SERPINB2 (serpin family B member 2)
- ALCAM (activated leukocyte cell adhesion molecule)
- FSTL1 (follistatin like 1)
- SERPINE1 (serpin family E member 1)
- POLE2 (DNA polymerase epsilon 2, accessory subunit)
- LMO2 (LIM domain only 2)
- PSPH (phosphoserine phosphatase)
- UBR7 (ubiquitin protein ligase E3 component n-recognin 7)
- TFPI (tissue factor pathway inhibitor)
